Organism: Homo sapiens
Source: Harmonizome dataset NIBR DRUG-seq U2OS MoA Box Gene Expression Profiles
Set type: drug perturbation
Association: gene-drug perturbation associations by differential expression of gene following drug perturbation
Measurement: gene expression by RNA-seq

Increased expression (1):
- FAM110A (family with sequence similarity 110 member A)

Set: CB-86-ME74_0.01uM
Dose=0.01uM, Sulindac, Non-Steroidal Antiinflammatory Drugs;NF-kappaB (NFKB) Activation Inhibitors;ABCC3 Expression Enhancers;ABCC1 Expression Enhancers targeting PTGS2, TTR, ABCC3 (Novartis, 1548887)
Link: https://pubchem.ncbi.nlm.nih.gov/compound/1548887
